Dnmt1 (DataSet_11_283)
Mus musculus, KnockTF

Method: differential expression after knockdown or knockout of a transcription factor or cofactor; direction is not given

Most changed genes, in the source's order (200):
Cytl1, Bpifb4, Ltf, Cpa6, Hephl1, Scgb1c1, Crhbp, Camp, Loxhd1, Mmp8, Slfn4, Ngp, Epcam, Adamts19, Gm15441, Satl1, Clec9a, Ap1m2, Nxnl2, Mir223hg, S100a11, Npffr2, Cmtm8, Tuba8, Pou1f1,
Mmp9, S100a8, Ucma, Arhgap40, Misfadt, Ca5a, Gm10421, Myl1, Lhx3, Gm3143, Cxcl2, Lmod3, 4930479D17Rik, Aadat, Wnt8b, S100a9, C3, Smoc2, Cxcr2, Accsl, Actc1, Erv3, Zfp1003, Cela2a, Cryba4,
Klf14, Fam24a, H19, Elane, Cdcp1, Gm12185, Spata31d1d, Mzb1, Tacr1, Ablim3, Sp8, Pax1, Scgn, Lax1, Slamf8, Ssxb5, Chrnb3, Mir709, Klhl1, Prss43, Prps1l1, Acot3, Arhgap8, Krt80, Retnlg,
Igsf5, 4930429F24Rik, Cpne4, Sp9, Oprd1, Th, Kcnj4, Chrm2, Slamf9, Opn3, Lcn9, Trim69, Xpnpep2, Mir3095, Cpvl, Tnip3, 0610030E20Rik, Rab38, 4933432K03Rik, Vmn2r84, Rln3, 4930471C04Rik, Ebf2, Gldn, C2cd4b,
Ramp3, Serpinf2, Lect2, Apoo-ps, Scin, Gmnc, Rax, Ms4a7, Tmc1, Cyp17a1, Actn2, Lcn2, 4930444P10Rik, Cntnap4, Jsrp1, Gabra5, Hs3st5, Lgr5, Lct, Hcn4, Grm4, A230020J21Rik, Rsph6a, Saa2, Ccdc81,
Pomc, Arsi, Gm10814, Sstr3, Dlx6, Myoc, Trh, 9330158H04Rik, Comp, Otogl, Kcnf1, Htr5b, Mir128-1, Ctse, Gpr25, Nr5a2, Mir488, Mir3089, Slc5a12, Srpx2, Gpr143, Hsd3b5, Mir302a, Mir1958, Mir761,
Tfap2e, Mir1960, Lrrc66, Tas2r126, Vmn2r53, A930016O22Rik, Gm4598, 4833412C05Rik, Tnfrsf23, Ulbp1, D030045P18Rik, Npffr1, Tespa1, Mir3473d, Dynlrb2, 6030466F02Rik, Rnase10, Tdh, 1700108F19Rik, Tbx20, Ankk1, 4933407I05Rik, Cyp11a1, Klhl31, Foxl2os,
Tgtp1, Ikzf3, 4930447C04Rik, Cdc50b, Pvalb, Cyp2d26, Krt2, Snai2, Cd200r1, Treml2, Ebi3, Hsbp1l1, Cd6, Mlana, Mir107, Tnfrsf10b, Kcnk12, Slc4a1, Gm13582, Cd36, Ffar2, Acox2, Ltb, A930001C03Rik, Ly75
